Organism: Homo sapiens
Source: Harmonizome dataset Tahoe Therapeutics Tahoe 100M Perturbation Atlas
Set type: drug perturbation
Association: gene-drug perturbation associations by differential expression of gene following drug perturbation
Measurement: gene expression by RNA-seq

Increased expression (100):
- HNRNPA2B1 (heterogeneous nuclear ribonucleoprotein A2/B1)
- BCAR3 (BCAR3 adaptor protein, NSP family member)
- PSD3 (pleckstrin and Sec7 domain containing 3)
- STAT1 (signal transducer and activator of transcription 1)
- WWTR1 (WW domain containing transcription regulator 1)
- VCL (vinculin)
- CAPRIN2 (caprin family member 2)
- DST (dystonin)
- RAD51B (RAD51 paralog B)
- ADGRG6 (adhesion G protein-coupled receptor G6)
- NPAS2 (neuronal PAS domain protein 2)
- HSP90AA1 (heat shock protein 90 alpha family class A member 1)
- DPYD (dihydropyrimidine dehydrogenase)
- NCEH1 (neutral cholesterol ester hydrolase 1)
- RUNX1 (RUNX family transcription factor 1)
- IMMP2L (inner mitochondrial membrane peptidase subunit 2)
- ITGB1 (integrin subunit beta 1)
- APLP2 (amyloid beta precursor like protein 2)
- FMNL2 (formin like 2)
- NFKBIA (NFKB inhibitor alpha)
- HSP90AB1 (heat shock protein 90 alpha family class B member 1)
- PTPN12 (protein tyrosine phosphatase non-receptor type 12)
- H1-0 (H1.0 linker histone)
- GCLM (glutamate-cysteine ligase modifier subunit)
- SPAG9 (sperm associated antigen 9)
- HIVEP3 (HIVEP zinc finger 3)
- PLK2 (polo like kinase 2)
- BIRC3 (baculoviral IAP repeat containing 3)
- RTTN (rotatin)
- PTK2 (protein tyrosine kinase 2)
- VMP1 (vacuole membrane protein 1)
- PRELID2 (PRELI domain containing 2)
- MACF1 (microtubule actin crosslinking factor 1)
- EIF2AK2 (eukaryotic translation initiation factor 2 alpha kinase 2)
- IGF2BP3 (insulin like growth factor 2 mRNA binding protein 3)
- DNER (delta/notch like EGF repeat containing)
- SMAD3 (SMAD family member 3)
- DNAJC5 (DnaJ heat shock protein family (Hsp40) member C5)
- EXOC4 (exocyst complex component 4)
- SYNE2 (spectrin repeat containing nuclear envelope protein 2)
- IFIT3 (interferon induced protein with tetratricopeptide repeats 3)
- SMURF2 (SMAD specific E3 ubiquitin protein ligase 2)
- SMC4 (structural maintenance of chromosomes 4)
- RAB27B (RAB27B, member RAS oncogene family)
- SVIL (supervillin)
- UBE2E3 (ubiquitin conjugating enzyme E2 E3)
- SMYD3 (SET and MYND domain containing 3)
- IFI6 (interferon alpha inducible protein 6)
- PCBP2 (poly(rC) binding protein 2)
- DYNC1H1 (dynein cytoplasmic 1 heavy chain 1)
- SDCCAG8 (SHH signaling and ciliogenesis regulator SDCCAG8)
- UBR4 (ubiquitin protein ligase E3 component n-recognin 4)
- ANTXR2 (ANTXR cell adhesion molecule 2)
- ERBIN (erbb2 interacting protein)
- DIAPH3 (diaphanous related formin 3)
- ZNFX1 (zinc finger NFX1-type containing 1)
- SYAP1 (synapse associated protein 1)
- ZC3HAV1 (zinc finger CCCH-type containing, antiviral 1)
- IGF2BP2 (insulin like growth factor 2 mRNA binding protein 2)
- ENO1 (enolase 1)
- RCOR1 (REST corepressor 1)
- RPS2 (ribosomal protein S2)
- CEP128 (centrosomal protein 128)
- WAC (WW domain containing adaptor with coiled-coil)
- TP63 (tumor protein p63)
- CD44 (CD44 molecule (IN blood group))
- PUM1 (pumilio RNA binding family member 1)
- BNIP3L (BCL2 interacting protein 3 like)
- BIRC6 (baculoviral IAP repeat containing 6)
- PMEPA1 (prostate transmembrane protein, androgen induced 1)
- TOP2A (DNA topoisomerase II alpha)
- DDX60L (DExD/H-box 60 like)
- ZBTB38 (zinc finger and BTB domain containing 38)
- PRKDC (protein kinase, DNA-activated, catalytic subunit)
- OAS3 (2'-5'-oligoadenylate synthetase 3)
- TRIP12 (thyroid hormone receptor interactor 12)
- JMJD1C (jumonji domain containing 1C)
- EIF4G1 (eukaryotic translation initiation factor 4 gamma 1)
- SEMA3A (semaphorin 3A)
- IFIT1 (interferon induced protein with tetratricopeptide repeats 1)
- NT5E (5'-nucleotidase ecto)
- F2R (coagulation factor II thrombin receptor)
- LPP (LIM domain containing preferred translocation partner in lipoma)
- CSNK1A1 (casein kinase 1 alpha 1)
- LDHA (lactate dehydrogenase A)
- CNOT1 (CCR4-NOT transcription complex subunit 1)
- COL6A3 (collagen type VI alpha 3 chain)
- RRM2 (ribonucleotide reductase regulatory subunit M2)
- ECT2 (epithelial cell transforming 2)
- ERC1 (ELKS/RAB6-interacting/CAST family member 1)
- SQSTM1 (sequestosome 1)
- PHC3 (polyhomeotic homolog 3)
- PARP14 (poly(ADP-ribose) polymerase family member 14)
- RFFL (ring finger and FYVE like domain containing E3 ubiquitin protein ligase)
- TGM2 (transglutaminase 2)
- POLA1 (DNA polymerase alpha 1, catalytic subunit)
- CCDC88A (coiled-coil and HOOK domain protein 88A)
- TPM3 (tropomyosin 3)
- CDK6 (cyclin dependent kinase 6)
- TPR (translocated promoter region, nuclear basket protein)

Decreased expression (100):
TMSB10, VIM, RPL35A, GAPDH, RPS19, RPS6, FTL, TMSB4X, PTMA, TPT1, SERPINE1, RPL31, RPL23, RPS8, MT1X, RPLP1, HSP90B1, RPL37A, SCD, RPS23, RPL36A, RPL34, HSPA5, DLG1, RPS24,
RPS14, RPL7A, ZMYND8, RPLP2, EEF2, RACK1, ZFP36L1, RPL19, RPS4X, RPL8, RPL32, RPL28, SEMA3C, RPS27A, RPL5, RPS25, HMGA1, RPL27A, RPL12, EIF1, RPS16, RPL36, EGR1, PABPC1, RPL17-C18orf32,
RPL26, RPS29, RPS28, EFNA5, SRGAP1, RPL18, RPL37, ACTG1, S100A10, NPM1, RPL38, RPS3, RPS17, ARHGAP5, ANXA1, RPS5, RPL11, TANC2, LOC112694756, SLC25A6, TOMM20, UPP1, RPL35, TNS3, RPS13,
RPLP0, VDAC1, RPS21, SRGN, S100A9, SDK1, ANGPTL4, MYOF, EIF4A1, RPL4, RPS12, RPL9, S100A6, RPL27, GNAS, RPL10A, RPS27, NDRG1, PRKRIP1, RPS20, TIMP1, KLF6, RSL1D1, GBE1, RPS10

Gene set: Palmatine (chloride)_MIA PaCa-2
Palmatine (chloride) perturbation in MIA PaCa-2 cell line (Tahoe Therapeutics)
